Set: KHDC4
Species: Homo sapiens
Database: Harmonizome dataset LINCS L1000 CMAP CRISPR Knockout Consensus Signatures
Description: KH domain containing 4, pre-mRNA splicing factor (NCBI Entrez Gene Database, 22889)
Link: https://ncbi.nlm.nih.gov/gene/22889
Set type: gene perturbation
Association: gene-gene associations by differential expression of gene A following perturbation of gene B
Measurement: gene expression by L1000 assay

Increased expression (249):
RPS4Y1, MT1F, CALB1, MT1X, MT1E, NEBL, MT1H, MT1G, LXN, MT1HL1, SCNN1A, EIF1AY, CLTB, SPINT2, DHCR24, HACD1, RARRES1, ZNF91, TIMM22, GLDC, SAT1, SLC2A3, ACP5, MAGEA3, GALNT3,
PI3, GNPTAB, ESRP1, KLK10, TACSTD2, CXCL8, BAMBI, PTPRO, TFF1, HACD3, RNASE6, MYO5A, COBL, PEBP1, NPEPL1, RNASET2, ANXA1, CCNA1, KRT18, OPTN, AK4, P3H2, ADI1, GABARAPL1, MPO,
MT1M, UBE2L6, MT2A, KDM5D, ERBB4, MAL, COX7A2L, RNF167, PDZK1IP1, PYCR1, ASCL1, RIPK2, SERPINB2, MAP7, PRKCQ, SNCA, PFKP, STC2, CDH1, FOLR1, RRS1, ID1, FYB1, RAB3B, CD59,
LBH, TNFAIP3, SLC6A14, SOCS2, NTS, FLT3, ZFP36L2, RGS10, H2AZ2, GPRC5B, SLC1A1, GLIPR1, SGK1, SPOCK2, CLDN8, WIF1, IFRD2, JUP, SELL, DIRAS3, TMEM45A, TGFBR3, SLC38A2, ALOX5AP, PITX3,
SLC27A2, PODXL, SLC25A38, GPM6B, KRT19, SATB2, DDX10, DDIT4, AAMDC, VAPB, ACP3, EIF5A, ABHD5, NR3C1, FOS, SLCO4C1, LTA4H, MSMB, PTP4A1, FKBP1B, QDPR, KIF5C, LZTS3, CXCL5, ADM,
CHP1, CHPT1, CSGALNACT1, CLDN10, CCL20, LYRM4, GALNT1, WDR7, H2AX, CSRP3, VAMP8, DIPK1A, RRAS2, VNN1, CORO1C, FABP7, FXYD3, ACOT9, CLEC11A, SCN3A, TSPAN31, LUZP1, ENC1, FOSB, CEMIP,
CRYM, TRIM22, MARCHF3, OSTM1, FERMT2, REEP5, BTF3P11, VCAN, TRIM29, RALB, DEFB1, DCBLD2, IMPDH2, ZFAND1, LAMP3, FGF13, UMOD, NOP16, LIF, AP1S2, KRT7, LMCD1, ADAM10, TNNT1, FAM162A,
DCXR, KLK11, TGM2, BBOX1, DSP, CXCR4, TALDO1, CYBB, ODC1, LPXN, TCN1, SELENOT, MUC5AC, GATA6, CDC42, SERPINB8, TFPI2, GUCY2C, AK5, NPHS2, INHBA, GLO1, FOXC1, PRAME, ETHE1,
STOM, SNX11, GDI2, ARPP19, PAK1, SLC39A8, PRUNE2, RETREG1, CDS2, DNTT, STC1, CTSZ, NPR3, B3GNT2, CRYAB, SIK1, MSRA, EVI2A, KRT23, FAR2, ALDH6A1, ASRGL1, TFCP2L1, AOC1, TSPOAP1,
PCNA, SPRR3, H2AC6, TRIAP1, NMD3, OLFML3, PLOD2, NME4, DDX3Y, TMEM9B, JUN, KRT6A, DNAJC12, GCA, RAB17, GIPC1, DOK5, ZMAT3, RAB32, CEACAM6, CDK14, CD3D, MATK, DBT

Decreased expression (250):
XIC, SMC1A, CHI3L1, CLU, ALDH1A1, LAMB1, KIF14, NID1, NID2, VCAM1, HEATR1, CD40, GOLGA8A, TRAF5, ASPM, KHDC4, RASA1, MX1, MDK, LAMC1, ARHGEF40, COL3A1, NOTCH2NLA, CFH, SLC25A13,
PEG10, ACADVL, COMP, RFX5, NEK2, LBR, TIMP3, ARNT2, CENPF, TPR, MEOX2, ADAR, CCDC92, NIT1, CRABP2, ZC3H11A, RBM26, ADGRG2, PRRC2C, NBPF10, CILP, PPIC, IPO9, SLIT2, ARID4B,
ABHD3, TRRAP, LOXL1, TTR, TIMM17A, COL6A2, TNC, SEPTIN10, ATP1B1, FABP4, MTR, CEP350, TNFSF13B, PCOLCE, ADH1B, CRIP1, GTSE1, FRZB, ABCC3, IFIT1, GNPAT, IFI44L, FBLN2, MET, NPC1,
DMD, DUSP12, ENOPH1, IFI6, THBS4, MCAM, EFNB2, RNPEP, MRPL9, FGFR1, IER5, HERC6, SUCO, HSPA1A, G0S2, PRPF3, MEST, ANGEL2, IARS2, MAEA, PDGFRL, DESI1, PTPN13, YY1AP1, PIGG,
CLEC3B, SRGAP3, AKT1, COL6A1, REG3A, SETDB1, UGT2B17, PTCH1, CCNG2, DNM1, TOP2A, MMP1, ANP32E, SPRED2, BTBD3, PAXIP1, EHBP1L1, CLK2, NOTCH1, ISLR, ENAH, PTP4A3, REEP1, MGLL, SELENBP1,
RNASE1, HELLS, DEGS1, COL10A1, PNISR, CDK19, RGS5, ACBD3, COL1A2, ITPR3, GPC3, MFAP2, SLC20A1, SEMA6A, COL14A1, CDKN2C, FDPS, PAN2, RNF115, PIAS3, PELI1, MAB21L2, SRP9, THAP9-AS1, CDS1,
PSMD4, DUSP5, IFI27, CCT3, COPA, FZD2, B4GALT3, CDC42EP4, CAPN2, MTUS1, CLTA, TM4SF4, PBK, DHX29, RGS16, CKS1B, L1CAM, ZKSCAN1, CDC25B, TACC3, FANCL, ENPP2, SLAMF1, ZMIZ1, SPON2,
C1orf56, U2SURP, EFNA4, FIS1, TBL1X, RO60, NCSTN, NDUFS2, PDGFD, CPT1A, RBPMS, COL6A3, COL1A1, PSD3, MAPKAPK2, MARK1, PRCC, WDR26, SDHA, EEF1A2, NES, DCLK1, POU2AF1, ZBTB20, ZNF160,
HOXC10, SCCPDH, F13A1, DACH1, HTATSF1, IGFBP2, AEBP1, GBA1LP, UBE2Q1, NEFH, GUSB, NSD2, NVL, PAX5, MPZL2, GPR161, STMN2, ZBTB35, GRB7, P4HTM, PARP1, ZNF721, SEMA4C, POGK, SLC30A1,
PSMB4, OAS3, LAMTOR2, CALML5, HNRNPDL, ARID4A, PER3, KDM6A, THBS1, SSR2, XAF1, FOXM1, ABCA8, IL11RA, PMF1, KCTD3, CTSA, GAPDH, RAB29, PBX1, CYB5R2, SSPN, STK10, RIN2, LPGAT1
